Organism: Homo sapiens
Source: Enrichr library RummaGEO DrugPerturbations 2025 (part 1 of 2)
Set type: genes differentially expressed after treatment with a drug or compound
Resource: https://rummageo.com/

Up-regulated or higher (1756):
AATF, ABCC3, ABHD11, ABHD2, ABLIM3, ABRACL, ABTB2, ACAA2, ACADVL, ACD, ACHE, ACOT12, ACOX2, ACTG1, ACTN1, ACTR8, ACVR1, ADAM17, ADAM19, ADAM9, ADAMTS15, ADAMTS7, ADCY6, ADGRA3, ADGRB2,
ADGRE5, ADGRG1, ADGRG6, ADIRF, ADM2, ADORA2B, ADRA1B, AEN, AGO2, AGPAT1, AHNAK, AHNAK2, AHR, AIG1, AKAP12, AKAP13, AKR1B1, AKT3, ALDH1A3, ALG10B, ALKBH1, ALKBH8, ALMS1, AMOTL1, ANGPTL4,
ANKLE2, ANKRD17, ANKRD28, ANKRD33B, ANKRD42, ANKRD52, ANO1, ANPEP, ANTXR2, ANXA1, ANXA2, ANXA5, AOPEP, AP3M2, AP5B1, APBB1, APEX2, APOL1, APOL2, APOL6, ARAP2, AREG, AREL1, ARF3, ARF6,
ARGLU1, ARHGAP1, ARHGAP10, ARHGAP17, ARHGAP18, ARHGAP29, ARHGAP31, ARHGAP42, ARHGDIA, ARHGEF3, ARHGEF40, ARID1A, ARL4C, ARMC9, ARNT2, ARPC4-TTLL3, ARRDC2, ARRDC3, ARSI, ARSJ, ASAP1, ASAP2, ASB1, ASB2, ASB4,
ASPH, ASXL1, ATF3, ATF4, ATF6, ATF7, ATG14, ATG16L1, ATG16L2, ATL1, ATP13A2, ATP13A3, ATP8B1, ATP8B2, ATP9A, ATXN1, ATXN1L, ATXN2L, ATXN7, AXL, B2M, B3GNT5, B4GALT1, B4GALT5, B4GALT6,
BABAM2, BACH2, BAHD1, BAIAP3, BARD1, BATF3, BAZ1A, BCL10, BCL11B, BCL2A1, BCL2L2, BCL3, BCO2, BEGAIN, BET1L, BEX3, BHLHE40, BICD2, BICDL1, BIRC2, BIRC3, BLOC1S3, BMAL2, BMERB1, BMF,
BMP6, BOD1L1, BOK, BPGM, BRCA1, BRD1, BRD2, BRIP1, BRPF3, BTAF1, BTBD19, BTBD7, BTG3, BTN2A1, BTN2A2, BZW1, C11orf24, C11orf68, C1D, C1orf52, C2CD2, C3orf52, C6orf47, CA5B, CAB39,
CACNA2D1, CACNG6, CACNG7, CACNG8, CALCOCO1, CALD1, CALM1, CALU, CAMK1D, CAMK2A, CAMK2N1, CAMSAP1, CAMTA2, CANX, CAPN15, CAPN2, CAPNS1, CAPRIN2, CARD10, CARM1, CARMIL1, CAVIN1, CBFB, CBR3, CBX6,
CCDC33, CCDC40, CCDC57, CCDC68, CCDC8, CCDC93, CCDC9B, CCL2, CCL5, CCN2, CCND1, CCND3, CCNE1, CCNE2, CCNK, CCNL2, CCNT1, CCPG1, CD164, CD22, CD276, CD40, CD44, CD55, CD58,
CD59, CD63, CD69, CD70, CD82, CD83, CD9, CDC25A, CDC42BPB, CDC42SE1, CDC45, CDCA4, CDCA7, CDCP1, CDH11, CDH15, CDH2, CDH5, CDK10, CDK12, CDK17, CDK2, CDK5RAP3, CDK6, CDKN2AIP,
CDPF1, CEACAM1, CEBPB, CEBPD, CENPB, CENPO, CEP170B, CEP250, CES2, CFAP210, CFAP77, CFB, CFH, CFLAR, CGAS, CHAF1A, CHAF1B, CHD4, CHD7, CHIA, CHPF, CHPF2, CHRNA1, CHST11, CHST15,
CHST7, CIRBP, CITED4, CKAP4, CLCF1, CLDN1, CLDN10, CLIP2, CLMN, CLMP, CLN6, CLN8, CLSPN, CLSTN1, CLSTN3, CLU, CLUH, CMIP, CMTM7, CNIH2, CNN1, CNOT12, CNOT9, CNTNAP3, CNTNAP3B,
CNTNAP3C, COL1A1, COL21A1, COL27A1, COL5A1, COL5A3, COLEC11, CORO2B, CORO6, COTL1, CP, CPA4, CRAMP1, CRB2, CREB3L4, CREB5, CREBBP, CREBZF, CRISPLD2, CRTC3, CRY1, CRY2, CS, CSF1, CSGALNACT1,
CSNK1E, CSNK2A2, CSPG5, CSRNP1, CST1, CST2, CTAGE9, CTBS, CTCF, CTDNEP1, CTNNB1, CTPS1, CTSA, CTSC, CTSL, CTSV, CTTNBP2NL, CUL7, CUX1, CUX2, CX3CL1, CXADR, CXCL1, CXCL10, CXCL6,
CXCL8, CYB5B, CYBRD1, CYFIP1, CYLD, CYP1A1, CYP1B1, CYP26B1, CYP27C1, CYP2S1, CYP4F12, CYRIA, CYTH4, DAAM1, DAB2, DAGLA, DAND5, DAPK2, DCAF16, DCAF5, DCBLD1, DCBLD2, DCLK1, DCLK2, DCLRE1B,
DCP1A, DCUN1D3, DDAH1, DDR1, DDX11, DDX17, DDX24, DDX27, DDX39B, DDX5, DDX60, DENND2B, DENND2C, DENND3, DENND4A, DEPP1, DGCR8, DGKD, DHRS9, DHX33, DHX34, DHX9, DIAPH1, DICER1, DIRAS1,
DISC1, DKC1, DKK1, DLG5, DLGAP4, DLST, DMWD, DNAH5, DNAH7, DNAI3, DNAJB1, DNAJC1, DNAJC10, DNMBP, DNTTIP1, DOCK10, DOCK4, DOCK5, DOCK6, DONSON, DOP1B, DOT1L, DPF1, DPF3, DPP9,
DPY19L1, DRD1, DSC3, DSG2, DSPP, DST, DTX3L, DUSP10, DUSP11, DUSP5, DUSP7, DYNC1H1, DYRK1A, E2F4, E2F7, EDC3, EDEM1, EDN1, EED, EEIG1, EEPD1, EFHC1, EFHC2, EFNA1, EFNA5,
EFNB3, EFR3B, EGFLAM, EGFR, EGR1, EGR4, EHBP1L1, EHD1, EHD2, EHD4, EIF1AD, EIF2AK3, EIF3L, EIF5, EIF6, ELF4, ELFN2, ELMOD1, ELOVL7, EML1, EML3, EML4, EML6, EMP1, EMP2,
EMP3, ENC1, ENPP1, EOMES, EP300, EPHB2, EPHB6, EPM2AIP1, EPN2, ERAP1, ERAP2, ERCC1, EREG, ERP44, ERRFI1, ERV3-1, ESRRA, ESYT1, ETS1, ETS2, ETV4, EVA1C, EVC, EXOC6B, EXOG,
EXT2, EXTL3, EYA2, EYA3, EZR, F2R, F2RL1, F8A1, FAM111A, FAM111B, FAM120C, FAM161A, FAM237B, FAM3C, FAM43A, FANCA, FANCD2, FANCI, FASTKD2, FAT4, FBXL16, FBXL6, FBXO32, FBXO41, FBXO46,
FBXO48, FBXO5, FEN1, FERMT2, FEZ2, FGD4, FGF1, FGF13, FGFBP3, FGFR1, FHIP1B, FHL2, FIGNL1, FILIP1L, FIZ1, FJX1, FKBP10, FKBP1A, FLG, FLNA, FMNL3, FOSB, FOSL1, FOSL2, FOXC1,
FOXC2, FOXD1, FOXF1, FOXJ1, FOXK1, FOXL1, FOXL2, FOXO1, FRMD5, FRMD6, FSTL1, FSTL3, FURIN, FUT8, FXYD5, FYCO1, FZD7, FZR1, G6PC3, GAB3, GABBR1, GABRA1, GAK, GALNT15, GATA6,
GBA1, GBP1, GBP2, GBP4, GCH1, GDAP1, GDF15, GEMIN4, GFOD1, GFPT2, GINS2, GJA1, GJB2, GJB3, GJD3, GLCE, GLG1, GLI1, GLIPR1, GLIPR2, GLIS1, GLIS3, GLYCTK, GMEB2, GMNN,
GNAI2, GNG2, GNG4, GNL1, GNL3L, GOLGA8A, GOLGA8B, GPAT3, GPAT4, GPATCH2L, GPATCH8, GPHN, GPR107, GPR137C, GPR161, GPR176, GPRASP1, GPRC5A, GPRIN1, GRB10, GRHL3, GRID1, GRIN2A, GRM7, GSK3A,
GSN, GTPBP1, GUSB, H1-0, H3-3B, H6PD, HAPSTR1, HAS3, HASPIN, HAUS2, HAUS5, HBEGF, HCN3, HDAC9, HEATR6, HECTD3, HECW2, HELLS, HELZ2, HERC2, HERC5, HIF1A, HIP1, HIPK1, HIPK2,
HIRIP3, HIVEP1, HIVEP2, HLA-B, HLA-C, HLA-E, HMGA1, HMGA2, HMGXB4, HNMT, HNRNPDL, HNRNPL, HOOK3, HPS6, HPSE, HS3ST1, HSP90B1, HSPA8, HSPG2, HTR1D, HUWE1, HYCC2, ICAM1, ICOSLG, IDH3G,
IER3, IFFO2, IFI27L2, IFI44, IFIH1, IFIT2, IFIT3, IFNGR2, IFNL4, IGF2, IGFBP4, IGFBP6, IGFBP7, IGSF3, IKBKB, IKZF4, IL11, IL17RB, IL17REL, IL18, IL18BP, IL1RAPL1, IL27RA, IL31RA, IL33R,
IL4R, IL6, IL6R, IL6ST, INAFM2, INHBA, INKA2, INO80D, INTS15, IPPK, IQGAP1, IQSEC2, IRAK2, IRF1, IRX3, ISLR, ITCH, ITFG1, ITGA1, ITGA11, ITGA2, ITGA3, ITGA5, ITGA6, ITGAV,
ITGB1, ITPK1, ITPKA, ITPKB, ITPR3, ITPRID2, ITPRIP, ITPRIPL2, JAG1, JAZF1, JCAD, JRK, JUN, JUND, KAT6A, KATNB1, KCNF1, KCNG3, KCNH8, KCNIP3, KCNK6, KCNN4, KCNS3, KCTD11, KCTD15,
KIAA0753, KIAA1671, KIDINS220, KIF13A, KIF1C, KIF26A, KIF7, KIF9, KIFC3, KLC1, KLC3, KLF10, KLF13, KLF2, KLF4, KLF6, KLF7, KLHL13, KLHL18, KLHL22, KLHL23, KLHL42, KMO, KMT2D, KREMEN2,
KRI1, KRT80, KRT81, KRT85, KSR1, KTN1, LAMA4, LAMB1, LAMC2, LANCL2, LAYN, LHFPL2, LHX1, LIF, LIMA1, LIMD1, LIMS2, LIN9, LIPG, LMF2, LMNA, LOC102724428, LONP1, LPP, LRATD2,
LRCH1, LRIG1, LRP10, LRP8, LRRC14, LRRC36, LRRC45, LRRC46, LRRC8A, LRRC8C, LRRK1, LSR, LTBP1, LTBP3, LXN, LY75-CD302, LYVE1, MACF1, MACROH2A2, MAFF, MAFG, MAGED2, MAGT1, MAK16, MALL,
MAML2, MAML3, MAMLD1, MAN1B1, MANSC1, MAP1B, MAP2K3, MAP3K1, MAP3K10, MAP3K2, MAP3K20, MAP3K5, MAP3K6, MAP4, MAP4K3, MAP4K5, MAP7, MAPK1IP1L, MAPK8IP1, MAPRE2, MARCHF6, MARS2, MARVELD1, MAST3, MAT2A,
MATCAP1, MBNL1, MBOAT1, MBTPS2, MCIDAS, MCL1, MCM10, MCM3, MCM4, MCM5, MCM6, MCM7, MCOLN2, MCOLN3, MDN1, MEAK7, MED15, MED26, MEIS3, MELK, MEOX1, METAP1, METTL17, MEX3D, MFHAS1,
MFSD1, MFSD6, MGAT5B, MICAL1, MICAL2, MICOS10-NBL1, MIDEAS, MINPP1, MLF1, MLH1, MLLT6, MLPH, MMGT1, MMP1, MMP10, MMP24OS, MMP7, MMP9, MMUT, MOB3A, MOGS, MOK, MORC4, MOSMO, MRTFA,
MRTFB, MSH6, MSI1, MSN, MTCL1, MTCL2, MTHFD1, MTHFD1L, MTMR1, MTMR11, MTSS1, MTUS1, MUC12, MUC16, MUC3B, MVP, MXD1, MYADM, MYB, MYC, MYD88, MYEOV, MYO10, MYO19, MYO1B,
MYO1E, MYO9B, MYOF, MYOZ1, MYPN, MYT1, N4BP3, NAA30, NAB1, NAB2, NABP1, NAGK, NAGLU, NAT8, NAT9, NAV1, NAV2, NAV3, NBDY, NCAPG, NCEH1, NCSTN, NDST2, NEDD4L, NEK10,
NEK11, NEMP2, NEURL4, NF2, NFAT5, NFATC1, NFATC2, NFATC2IP, NFE2L2, NFE2L3, NFKB1, NFKB2, NFKBIA, NFKBID, NFKBIE, NFX1, NFYA, NGEF, NHSL1, NINJ1, NIPAL2, NKX3-1, NKX6-2, NOB1, NOCT,
NOD1, NOG, NOL9, NOM1, NOTUM, NPAS2, NPTX1, NPTXR, NR4A1, NRG1, NRGN, NRM, NRP1, NSMCE3, NSMF, NT5E, NTN4, NUAK2, NUMB, NUP153, NUP205, NUP214, NUP62CL, NUP85, NXPH3,
OAS2, OAS3, OASL, OCIAD2, OCRL, OGFR, OGT, OLFM2, OSGEP, OSMR, OTUB2, OTUD4, OXCT1, OXTR, P2RX3, P4HA3, PA2G4, PABIR1, PABIR2, PALLD, PALM2AKAP2, PANK2, PANO1, PANX1, PAPLN,
PAPSS2, PAQR5, PARM1, PARP10, PARP12, PARP14, PARP6, PARP8, PATL1, PBRM1, PBX2, PCBP2, PCDHA12, PCDHB13, PCDHB14, PCDHGB2, PCDHGB7, PCDHGC3, PCIF1, PCNA, PCNX1, PCNX2, PDCD6IP, PDCD7, PDE10A,
PDE2A, PDGFA, PDGFB, PDGFC, PDK4, PDLIM1, PDLIM4, PDLIM5, PDLIM7, PDPK1, PER2, PERP, PEX12, PGM2L1, PGRMC1, PHAF1, PHC1, PHLDA1, PHLDA2, PI4KA, PIGL, PIGO, PIGU, PIGW, PIK3AP1,
PIM3, PISD, PITPNB, PKIA, PKP1, PLA2R1, PLAAT4, PLAGL2, PLAT, PLAU, PLAUR, PLBD2, PLCD3, PLCXD3, PLEC, PLEK2, PLEKHA4, PLEKHG2, PLEKHG3, PLEKHG4, PLEKHG6, PLEKHH2, PLIN4, PLK3, PLP1,
PLP2, PLPP1, PLPP3, PLSCR3, PLXNA3, PLXNA4, PLXNB2, PMAIP1, PMEPA1, PNN, PODXL, POGLUT3, POLA1, POLD3, POLE, POLE2, POLR1B, POMT2, POTEF, PPFIBP1, PPIB, PPL, PPM1M, PPP1R11, PPP1R18,
PPP2CB, PPP2R1B, PPP3CA, PPP3R1, PPP4R1, PPP4R4, PPRC1, PPT2, PPTC7, PRAG1, PRDM1, PRDM8, PREX1, PRKAB2, PRKACB, PRKCD, PRKCG, PRNP, PROCR, PROS1, PRPF4, PRR3, PRRC1, PRRC2A, PRRC2C,
PRSS16, PRSS2, PRSS22, PRSS23, PRSS3, PRSS58, PSD3, PSD4, PSEN1, PSIP1, PSMC3IP, PSMD11, PSMD7, PSME3, PTGER4, PTGIS, PTPN1, PTPN21, PTPRU, PTRH1, PTX3, PURA, PVR, PWP2, PXDC1,
PYDC1, PYGB, PYGL, QPCT, R3HDM4, RAB11FIP5, RAB15, RAB23, RAB27A, RAB36, RAB7B, RABGEF1, RAD18, RAD51, RAD54L, RAD54L2, RALGPS2, RAP2B, RAP2C, RAPGEF4, RASAL2, RASD2, RBL1, RBM12, RBM15,
RBM23, RBM25, RBM5, RBMS1, RBP4, RBPMS, RBPMS2, RECQL, RELB, RELT, RFFL, RFLNB, RGCC, RGS4, RHBDD2, RHBDF1, RHBDL3, RHOB, RHOBTB2, RIGI, RIN1, RING1, RIOX1, RIPK4, RIPOR1,
RMI2, RNASEH2A, RNF111, RNF149, RNF167, RNF19B, RNF207, RNF215, RNF24, RNF4, RORA, RPRD1B, RRAD, RRM1, RRP12, RRP1B, RRS1, RSPH4A, RTEL1, RTKN, RTL10, RTL6, RTN2, RTN4, RUSF1,
S100A11, S1PR2, SACS, SAFB, SALL4, SAMD4A, SAMD4B, SBDS, SBNO2, SCAF1, SCAF4, SCAMP2, SCAMP4, SCARA3, SCARA5, SCD5, SCG2, SCML4, SCUBE3, SDC3, SDC4, SEC14L1, SEC14L2, SEC14L3, SEC23B,
SEC24B, SEC24D, SECTM1, SEL1L, SEL1L3, SELE, SELENOW, SEMA3A, SEMA4B, SEMA4C, SEMA4F, SEMA6B, SEMA7A, SENP1, SEPTIN8, SERINC1, SERINC2, SERINC3, SERPINA3, SERPINB8, SERPINE1, SERPINH1, SETD5, SETX, SEZ6L2,
SFRP1, SFXN3, SFXN5, SGIP1, SGK1, SGMS2, SH2B3, SH3BGRL3, SH3D19, SH3PXD2A, SH3PXD2B, SH3RF1, SH3TC1, SHB, SHH, SHISA2, SHISAL1, SHPK, SHROOM1, SHROOM3, SIAE, SIAH2, SIK2, SIM2, SIPA1L1,
SIPA1L2, SIX1, SIX2, SLBP, SLC12A2, SLC14A1, SLC16A14, SLC20A1, SLC22A4, SLC23A1, SLC25A14, SLC25A24, SLC25A25, SLC25A37, SLC30A6, SLC35A4, SLC35C1, SLC35E4, SLC35F2, SLC35F6, SLC35G2, SLC36A1, SLC37A3, SLC38A1, SLC38A2,
SLC38A6, SLC38A7, SLC38A9, SLC39A14, SLC41A2, SLC44A2, SLC4A11, SLC4A3, SLC4A7, SLC5A3, SLC61A1, SLC6A4, SLC71A2, SLC7A1, SLCO3A1, SLFN13, SMAD3, SMAD7, SMAGP, SMARCA1, SMG6, SMIM13, SMOX, SMPD1, SMPDL3A,
SMURF1, SMURF2, SNAI2, SNAPC4, SNPH, SNRK, SNTA1, SNX12, SNX21, SNX9, SOCS1, SOCS2, SOCS3, SOCS5, SOCS6, SOD2, SORL1, SOS1, SOWAHB, SOX4, SP3, SPAG9, SPARC, SPATA13, SPATA2,
SPATS2L, SPDL1, SPECC1L, SPEF1, SPHK1, SPIN3, SPIRE1, SPMIP4, SPOCD1, SPOCK1, SPRED2, SPRED3, SPRY2, SPRY4, SPRYD3, SPSB1, SPTB, SPTBN1, SPTLC1, SQOR, SRC, SRCAP, SRF, SRGAP1, SRPX2,
SRRM2, SRSF2, SRSF5, SRXN1, SSH1, SSTR2, ST3GAL1, ST3GAL5, ST6GALNAC4, STAMBPL1, STARD13, STARD9, STAT1, STBD1, STC1, STING1, STK32B, STK36, STK39, STK40, STMN3, STRA6, STRIP1, STRIP2, STT3A,
STT3B, STX11, STXBP5, SUSD5, SVIL, SYNDIG1, SYNE1, SYNE2, SYNE3, SYNJ2, SYNM, SYPL1, SYPL2, SYS1, SYT1, SYT12, SYT17, SYT5, SYT9, SYTL5, SZT2, TAF1C, TAPBP, TARDBP, TBC1D10A,
TBC1D10B, TBC1D19, TCF19, TCF25, TCF7, TCL1A, TEAD3, TECPR2, TELO2, TEP1, TESK1, TET3, TFAP2C, TFPI, TGFB1, TGFB1I1, TGFB3, TGFBI, TGFBR2, TGM2, THADA, THBS1, THBS3, THSD4, TIAM1,
TIAM2, TICAM1, TIFA, TIMP1, TINAGL1, TIPARP, TIPE3, TJAP1, TJP1, TJP2, TLCD3A, TLE3, TLN2, TLR2, TLR4, TLR6, TM4SF1, TM4SF18, TM9SF1, TMED10, TMEM115, TMEM127, TMEM131, TMEM132A, TMEM150C,
TMEM156, TMEM158, TMEM171, TMEM209, TMEM214, TMEM234, TMEM248, TMEM39A, TMEM43, TMEM51, TMEM59, TMEM67, TMEM87A, TMEM87B, TMEM9B, TMOD1, TMOD2, TMPO, TMSB15C, TMTC3, TMX1, TMX3, TNFAIP2, TNFAIP3, TNFAIP8,
TNFRSF10A, TNFRSF10B, TNFRSF11A, TNFRSF12A, TNFRSF19, TNFRSF1B, TNFRSF21, TNFRSF9, TNFSF10, TNFSF15, TNFSF9, TNIK, TNIP2, TOMM34, TOP6BL, TOR1A, TOR4A, TOX2, TP53BP1, TP53INP2, TP73, TPBG, TPM4, TPPP, TPPP3,
TRAF1, TRAF3, TRAK1, TRAM2, TRANK1, TRHDE, TRIB1, TRIB2, TRIM21, TRIM25, TRIM26, TRIM27, TRIM35, TRIM47, TRIM56, TRIO, TRO, TRPA1, TRPV2, TRRAP, TSC22D1, TSPAN18, TSPAN3, TSPAN5, TSPAN6

Gene list: GSE202434,GSE202438 15 V 1 TALAZOPARIB HUMAN
Study: GSE202434, GSE202438
